Organism: Rattus norvegicus
Source: Enrichr library DrugMatrix
Set type: genes differentially expressed in rat or human cells and tissues after a compound
Resource: https://ntp.niehs.nih.gov/drugmatrix/

Up-regulated or higher (312):
A2m, Abcb11, Abhd14b, Acaa1b, Acaa2, Acadvl, Acox2, Acta2, Adora3, Adrm1, Adtrp, Auh, Agt, Ahcy, Ak3, Akr1a1, Akr1c14, Alas1, Ankrd37, Apoa1, Araf, Arf4, Arf5, Tat, Atp5f1d,
Atp5mc1, Atp5mc2, Atp5pb, Atp6v1f, Azgp1, Babam2, Banf1, Bkgd, Bnip3l, Bpnt1, Bsg, Btg2, C4bpa, C5h1orf210, C5l1, Ca5a, Canx, Capn15, Cbs, Cd14, Cd302, Cdc42, Cdh17, Cdkn1a, Cdo1,
Cert1, Chpt1, Cidea, Cideb, Clu, Copz2, Cp, Cpt1a, Cpt2, Crem, Cstb, Ctsd, Cyb5a, Cyb5b, Cycs, Cyp2a2, Cyp2c11, Cyp2c22, Cyp3a18, Cyp3a23-3a1, Cyp3a9, Dcn, Decr1, Degs1, Dennd5a,
Depp1, Dhdds, Dlat, Dmgdh, Dnajb9, Uox, Dusp7, Dynll2, Ebpl, Ece1, Echs1, Egln1, Eif4ebp1, Enc1, Entpd4, Ero1a, Etf1, Ethe1, Exosc5, Fabp2, Fam193b, Farsb, Fbp1, Fbxo9, Fh,
Fkbp1a, Fkbp5, Fmo3, Ftcd, Fth1, Furin, Fzd5, G3bp2, Gadd45a, Galnt2, Gamt, Gchfr, Gda, Gdi2, Get4, Glod5, Glyatl2, Gna15, Gnmt, Grk5, Grpel1, Gsta2, Gstm1, Gys2, Hacl1,
Hadh, Hadhb, Hand1, Hcfc1r1, Herpud1, Higd2a, Hmga2, Hmox1, Hoga1, Hprt1, Hsd17b12, HSD3B, Hspb8, Icam1, Idh3g, Ifrd1, Inhbe, Inmt, Insig2, Isyna1, Itih3, Itih4, Ivd, Ivns1abp, Kgd4,
Kynu, Lamtor1, Lcat, Lcn2, Ldha, Ldhal1, LOC679725, Lrp11, Lrrfip1, Mal2, Manba, Marchf6, Mat1a, Mbl1, Mcee, Mdh1, Mfsd2a, Micos10, Minpp1, Mmp2, Mrpl17, Mrps24, Msrb1, Mtch2, Mtss1,
Myh9, Myo1b, Ndfip1, Ndufa5, Nedd8, Nek7, Nherf1, Ninj1, Nipsnap1, Nlgn2, Nptxr, Nqo1, Nr1i2, Nrbp2, Oas1k, Orm1, P4hb, Pabir1, Pcca, Pck1, Pcsk6, Pdia4, Pdk1, Pdk4, Pecr,
Pef1, Pex11a, Pgam1, Pgk1, Pgrmc1, Pnpla2, Pold4, Popdc2, Ppif, Ppm1a, Ppm1b, Ppp1r3c, Ppp2ca, Prdx1, Prkar2a, Proc, Prp2, Psma1, Psma4, Psma6, Psmb2, Psmb7, Psmc1, Psmc4, Psmc5,
Psmd6, Psmd9, Pttg1ip, Pxmp4, Rab11a, Rapgef4, Rdh16, Retreg1, Rex1bd, Rmdn3, Rnasek, Rnf139, Rnf8, Rnh1, Rraga, Sar1b, Scn4a, Scp2, Sds, Sec11a, Sec22b, Selenbp1, Sephs1, Sephs2, Serp1,
Serpina3n, Shmt2, Slc16a6, Slc25a10, Slc25a20, Slc25a25, Slc25a3, Slc27a2, Slc2a2, Slc37a4, Slc38a2, Slc39a4, Slc3a2, Slc4a4, Slc6a13, Smim14, Smox, Snx3, Sod2, Srsf5, Ssr2, Stat3, Stbd1, Stradb, Suclg1,
Sult1a1, Sult1b1, Tacr1, Tarbp2, Tatdn2, Tfrc, Tgm2, Timm23, Tm4sf4, Tmed2, Tmed9, Tmem14c, Tmem205, Tmem256, Tmem97, Tmem9b, Tor1a, Tpm4, Trappc6a, Tspan12, Ttc1, Tuba1b, Ube2b, UGT1A6, Ugt2b15,
Urah, Vdac2, Vegfa, Vmp1, Vps25, Vps29, Vps51, Wbp2, Ywhah, Zfp354a, Zfp36, Zfp36l2

Down-regulated or lower (288):
Rps15 Man1a1 Anapc11 Abhd2 Fcna Rpl39 Rpl32 Apoa2 Rcbtb2 Ran Crot Nt5e Hp Baat Pah Ccl6 Nfib Gucy1b2 Mtarc2 Acsl1 Sparc RGD1561181 Dnase1l3 Rarres2 Rps8
Hao2 Pacc1 Gstt3 Amacr SULT1C1 Urod Phb2 Lrp1 Gsta3 Notch2 Sult2a1 Enpep Stmn1 Cyp1a2 Prodh2 Pgap6 Slc34a2 Fmo5 Stac3 Prelid1 Clpx Ccdc80 Dram2 Znrf1 Id3
Fetub Sdhb Kmo G0s2 Grhpr Aadac Fabp7 Rnase4 Rpl29 Rps11 Zfp36l1 Ndufa3 Acat1 Selenop Sccpdh Nipsnap3a Khk Asgr2 Pigr Rpl10a Esd As3mt Prlr Adh1c Cdip1
Rps20 Acy1 Sult1e1 Ltap1 Lipc Alb C9 Oaf C4bpb Rab5if Fads1 Psme2 Rps3a Ei24 Pklr Spcs3 Cdc50a Amfr Stard10 Serpind1 Comt Csrp1 Acsl4 Rbm8a Cpb2
Echdc1 Anpep LOC685548 Apoa5 Dio1 LOC100910973 Ephx1 Abca8a G6pc1 C1s Rnaset2 Nfe2l2 Rps19 Copz1 Hsd17b2 Sdc2 Tmem150a Rpl10 Cxcl12 Eef1b2 Pmvk Rpsa LOC120101643 Etfb Rack1
Cyp7a1 Slco2b1 Otc Kank1 Plg Atp5f1a Gckr Mgst1 Rpl23 Cpn1 Apoe Osgin1 Gnpnat1 Ppa1 Cox7b Ctsc Maob Sypl1 St3gal6 C1qa Npc2 Rdh11 Erlin1 Glul Pcbp1
Dpp4 Acss2 Cth Apoc1 Spp2 Rida Tmed7 Tbca Ndufb7 Btf3 Dpys Msmo1 Samm50 Pon1 Rbbp7 Nsdhl Aox1 Nit2 Psmb10 Cdh1 Cyp2f4 Rnf130 Id2 Alad Mgmt
Serpina3c Cyp51 Clec4f Gars1 Slc19a2 Txn1 Cyp2e1 Slc22a7 Klkb1 Eif3h F5 Ndufb10 Fads2 Gbe1 Stmp1 Mrpl16 Mvd Dgat2 Laptm4b Pxmp2 Atp5f1c Cd74 Cyp2c6 Ang Vtn
Tent2 Ammecr1l Carhsp1 Mgat4b Cela1 C3 Fahd2a Rbp1 Psmd11 RGD1565157 Rps6 Acadl Plaat3 Prdx4 Il33 Serping1 Tmpo Tubb4b Zfand6 Pnp Prph Lgals8 Pts Avpr1a Prkd3
Tgoln2 Tm9sf2 Mpc1 Slc10a1 Rps17 Upb1 Pemt Eef2 Gck Abcc6 C2 Trap1 Rps10 Serpina3m Srd5a1 RT1-Da Gne Slc22a18 Calm2 Psme1 Lage3 Reln Apcs Aldh6a1 RGD1564906
Fmo1 Cyp4f6 Gk Sumo3 Acly Cavin3 Mif Ddc Tst Slc39a8 Acadm Ca3 Csad Cops9 Fbxw5 Ces1c Uqcrh Nrep Eef1g Aadat Fasn Hrg Ehhadh Fabp1 Yipf1
Hnrnpm Ugp2 Tsc22d1 Cops4 Vkorc1 Hacd2 Akr1d1 Rab38 Fgb Tsen34 Mtarc1 Sub1 Tram1

Gene list: Dexamethasone-150 mg/kg in Corn Oil-Rat-Liver-3d
